familial hypercholesterolemia DOID-13810 human GSE6088 sample 907
Homo sapiens, Enrichr library Disease Perturbations from GEO

Study: GSE6088
Set type: genes differentially expressed in disease samples or models against controls
Resource: http://www.ncbi.nlm.nih.gov/geo/

Up-regulated or higher (321):
ABHD3, ABLIM1, ACADM, ADH5, ADSL, ANKRD36, ANP32B, ANXA11, AP1G2, ARHGAP15, ARHGEF18, ARL17B, ARL4C, ARL6IP5, ATP5F1C, ATP5F1E, ATP5ME, ATP5MK, ATP5PD, BACH2, BAG6, BCL11B, BEX3, BIRC2, BTBD1,
BTF3, BZW2, C12orf57, C16orf54, CARD8-AS1, CBX4, CCDC167, CCL5, CCNG1, CCR7, CD2, CD27, CD3D, CD3E, CD69, CD7, CDC25B, CDC42, CDC42SE1, CDC42SE2, CDKN1B, CDR2, CENPK, CFL1, CISH,
CMC1, COPB1, COX6B1, CRLF3, CRTAM, CRTC3, CS, CTSW, CXCR4, CYFIP2, CYTIP, DCK, DEK, DENND2D, DGKA, EEF1A1, EEF1B2, EEF2, EGR1, EIF1, EIF3E, EIF3G, EIF3H, EIF3K, EIF3L,
EMB, EOMES, EVL, FAM107B, FAM117A, FAM13A, FBXL3, FCMR, FDFT1, FGD3, FNBP1, FNTA, GIMAP2, GIMAP4, GIMAP5, GIMAP6, GLYR1, GNAS, GNG5, GPR171, GPR18, GPR183, GPSM3, GSKIP, GTF2H2C,
GTF3A, GTF3C6, GYPC, GZMK, H2BC12, H3-3B, H3P6, HIF1A, HNRNPA1L2, HNRNPA3, HNRNPUL1, HUWE1, IARS1, ICAM3, ICOS, IER2, IFITM1, IGHG2, IL2RG, IL32, ISCA2, ISCU, ISG15, ITGB2-AS1, ITK,
ITM2A, ITM2B, JUNB, JUND, KAT6A, KLF2, KRT10, KTN1, LASP1, LAX1, LBR, LCK, LDHB, LEF1, LEPROTL1, LOC100127972, LOC100505497, LOC728825, LPXN, LRRC47, LRRN3, LTB, LYSMD2, MAL, MAT2B,
MCUB, MDFIC, METTL23, MKNK2, MRFAP1, MRPL18, MRPL3, MRPS21, MT-CO1, MT-ND2, MXI1, MYC, MYCBP2, MYL12B, MYO1G, NACA4P, NARS1, NDUFA3, NDUFB11, NDUFB5, NDUFB8, NDUFV2, NEK7, NFKBIZ, NHERF1,
NME1-NME2, NOP58, NOSIP, NPIPB5, NT5C3A, NUCLEOLIN, NXF1, OCIAD2, PABPC1, PABPC3, PARP4, PCED1B, PDCD10, PDE4B, PDHB, PFN1, PHB2, PITPNB, PKM, PLSCR3, PNP, POLR1D, PPA1, PPBP, PPIA,
PPP1CC, PPP1R18, PPTC7, PRKCQ, PRKCQ-AS1, PSMB4, PSMG2, PTDSS1, PTGER2, PTGER4, PTMA, PTMAP5, PTPN6, PTPRO, PTTG1IP, QARS, QNG1, RAC2, RAPGEF6, RASGRP1, RCAN3, RFLNB, RGS1, RGS10, RHOH,
RNF4, RNF44, RPL10, RPL12, RPL14, RPL17, RPL18, RPL19, RPL21, RPL22, RPL23A, RPL24, RPL26, RPL27, RPL29, RPL30, RPL31, RPL32, RPL36, RPL36A, RPL37A, RPL39, RPL4, RPL7A, RPL9,
RPS13, RPS14P3, RPS18, RPS20, RPS23, RPS24, RPS26, RPS27, RPS29, RPS3A, RPS5, RPSA, RTRAF, S1PR1, SACM1L, SATB1, SERINC5, SF1, SHISA5, SIGIRR, SLC25A3, SLC25A5, SLC71A1, SMDT1, SMIM19,
SNHG1, SOCS2, SPCS1, SPNS1, SRP9, SRSF5, STAG2, STK17A, STK17B, SYNE3, TAF7, TAP1, TARP, TCF7, THAP12, TMC8, TMEM123, TMEM71, TNFAIP3, TNFAIP8, TOB1, TOMM6, TPT1, TRABD2A, TRAF3IP3,
TRAT1, TRBC1, TRGC2, TUBA1A, UBA2, UBASH3A, UBQLN2, UCP2, UTS2, VBP1, VPS51, WWP1, XIST, YBX3, YPEL5, YWHAB, YWHAQ, ZFP36, ZFP36L2, ZNF101, ZNF266

Down-regulated or lower (279):
PSAP ADGRG1 LOC100131541 GZMH HNRNPA1 CSTA C1orf162 LBH PRF1 CASP1 EVI2B DEFA3 CX3CR1 CD37 OAZ1 LYN TNFSF13B B2M KCTD12 RPS7 TUBA1C HMGN1 SRP14 HLA-DPA1 RPL5
RPL13 RPL34 SEC31B HBA1 EPB41L4A-AS1 NORAD ARL6IP1 TSC22D3 RPS16 CHCHD2 MYL12A RPS2 CALM2 RNF166 YBX1 NCF2 IGHV3-23 JCHAIN TUBA1B FTH1P5 SH3YL1 S100A6 GZMA KLRD1 NBPF9
HNRNPF LOC100505937 S100A4 HLA-C CFD LOC100510649 POLR2J2 RPL11 S100A9 RPL41 LOC100507397 HLA-DRB3 IFI30 HLA-E FKBP5 SMIM26 USP9Y VCAN UQCRH GAPDH TENT2 NOP53 M6PR RNASEK NEAT1
MT-CO3 IFITM3 CLIC3 VAMP8 DCAF6 AIF1 EEF1G UBC MYOM2 TGFBR3 LOC100190986 ALOX5AP FAU RPL7 RPS9 RHOA GOLGA8H PTPRC SORL1 NSA2 MT1HL1 RPL36AL IFITM2 HLA-F IRF8
IFNGR1 UBA52 PNRC1 EIF2A YWHAZ MT1E ARPC5 PRDX1 GOLGA8B MT-CO2 ZFAS1 CD63 RPS12 HMGN3 HLA-A ZDHHC7 LOC727820 SUMO2 ITGB2 LOC100507328 GPX1 CST7 CST3 LOC440983 EEF1A1P9
NPC2 TBX21 PTGES3 TMSB4X KLRG1 RPL8 LCP1 PLEK KDM5D HNRNPA2B1 LST1 GNLY RPLP2 CARD16 DDX5 FGL2 OPHN1 PGF CD302 SETP4 IL7R HLA-DRA TMA7 TXNIP MNDA
HLA-J PLAAT4 CSDE1 PFDN5 RPL23 RABAC1 ERAP2 FCGR3A ANXA1 RPS19 ARPC2 RPLP1 IGK HSP90AB1 RPS6 IKZF1 GLOD4 TIMP1 PRR13 FTH1 IGLV2-23 RPL13AP6 KLRF1 ITGB1 CD48
NPTN ERP29 RNASE6 HSPA8 OGT WAC-AS1 CD47 SNHG6 CEBPB RACK1 RPS4Y1 GVINP1 NR3C1 IL2RB FCN1 SDCBP RPL35 HLA-G COX4I1 COLCA1 EMP3 LGALS1 PSMB9 SAT1 CLC
TM9SF2 NBPF11 PTP4A2 CLK1 RAN EIF3CL CD52 RPL35A HSPA1A C6orf62 PPIB HLA-DRB1 RSRP1 RAP1B RESF1 OST4 MT2A RPL18AP3 FCER1G RPS8 RPS3 NKG7 RPS17 RBM6 HCK
CYAT1 DNAJA1 ACTB RPLP0P6 PIP4K2A A2M-AS1 FGR P4HB SSR2 TOMM7 CD3G ASAH1 BTG1 HSP90AA1 LAPTM4A CCL4 ID2B SH3BGRL HLA-B HBG2 LOC100134445 NACA FTL PLP2 TMED2
S100A12 GBP3 TGFBI TBCA SLC25A6 RGS2 LYZ FGFBP2 RPL6 CTSS ZNF665 MIR1244-3 CD99 TYROBP RPS25 GLIPR1 SRGN GZMB HBB APOBEC3G S100A8 MS4A7 COX6C LINC00623 CD14
CD53 MPEG1 KRTCAP2 UBE2E3
